# PIN4

Organism: Homo sapiens
Source: CM4AI KOLF21J CRISPRi Gene Perturbation Atlas, Harmonizome

Up-regulated genes (249):
ABCA8, ADAM2, ADAM20, ADAM29, ADAM8, ANKLE1, ANKRD65, AOC2, APBB1IP, APOBEC1, ARHGAP26, ARNT2, ARRDC2, ASB12, ATG9B, ATOH7, ATP10A, ATP10B, B4GALNT1, BHLHE40, BRINP1, BTBD16, C14orf93, CA9, CAPN9,
CCDC27, CCDC38, CCDC83, CCDC91, CCN5, CCNI2, CCNO, CD226, CD34, CDC14C, CDK20, CELF3, CHRM4, CLDN14, CLEC4D, CLEC5A, CLPX, CMTM2, COL10A1, COL6A5, CSTL1, CTAGE4, CTXND1, CXCR5, CYP17A1,
DBNDD2, DCAF7, DLK1, DLK2, DNAJC22, DRD2, DRICH1, EDAR, EFCAB3, ELAVL4, ELF4, ENDOU, ERAL1, ERICH3, EZHIP, FAM167A, FAM180A, FAM90A1, FASTK, FAT2, FGD2, FGF10, FIBIN, FPR3, FUT3,
GABBR2, GADL1, GAS7, GJB1, GP1BB, GPR75, GRAPL, GRIN3B, GSDMA, GTF2A1, H2BW1, H3-7, H4C12, HCRTR2, HES4, HLA-DQA1, HLF, IL18R1, IL1R2, IQCJ, ISM2, ITGAL, ITPKA, IZUMO4, JCHAIN,
KAZALD1, KCNE2, KCNJ14, KLHL34, KRTAP5-9, LAMB3, LAS1L, LDHC, LEP, LGALS14, LGALS9, LHX1, LHX2, LRRC58, LTA, MAG, MAGEA12, MAGEA2, MANSC4, MATCAP2, MBLAC1, MBNL2, MCCC2, MCF2L2, MEIOSIN,
MINAR2, MRLN, MTCP1, MTO1, MUC7, MYH6, NAPSA, NCKAP1, NCR3LG1, NEUROD2, NFKBIA, NLRX1, NOD2, NOTUM, NPFFR1, NT5DC4, NTSR2, NUDT18, ODAM, OR13G1, OR2A25, OR2AT4, OR52E4, OR52N2, OR9H1,
OR9Q1, OVCH1, OXCT2, OXT, PALMD, PASD1, PAX5, PCDHGA7, PCDHGB4, PEBP4, PIWIL3, PLA2G10, PLCH2, PLEKHG2, PLSCR1, PMP2, PNLIPRP2, PNOC, POF1B, PPP1R14C, PPP1R3A, PRG4, PROX2, PRR35, PRSS21,
PSKH2, PSORS1C1, PTGS1, PTPRU, PTX3, RB1, RBM17, RCAN2, RER1, RHAG, RNF212, RORC, RPH3A, RSPH10B, RSPRY1, S100A1, SAA1, SAMD4A, SBSN, SCAF11, SEMA3B, SEMA5A, SERPINA11, SERPINB2, SERPINB8,
SH2D6, SH3BGRL3, SHISA8, SLC1A4, SLC2A5, SLC39A4, SLC6A13, SLC6A17, SLC6A19, SNAI2, SNAP91, SOS2, SPAG8, SPATA22, SPINK6, SPTY2D1, SULT2A1, SYCE3, SYN2, SYNGR4, SYT5, TBC1D3B, TBX15, TBX20, TEX26,
TFEC, TMEM267, TMPRSS4, TPH1, TPPP2, TPPP3, TRPV5, TSKS, TSPAN5, TTR, UROC1, USP53, UTS2B, UTS2R, VCF2, VIPR2, WDR97, WNT4, XCL1, ZC2HC1B, ZMYND12, ZNF233, ZNF26, ZNF556
